Organism: Homo sapiens
Source: Harmonizome dataset CMAP Signatures of Differentially Expressed Genes for Small Molecules
Set type: small molecule perturbation
Association: gene-small molecule associations by differential expression of gene following small molecule perturbation
Measurement: gene expression by microarray

Increased expression (99):
A4GNT, ALDH2, ATOSB, ATP8B2, BCAS3, C1orf105, C1orf159, CBFA2T2, CDC42, CEP164, CEP290, CNPPD1, CPT1A, DLG4, DOP1A, DPH5, EFEMP2, EFNA3, EMILIN2, EXOC7, FCMR, FURIN, GALE, GFOD2, GNA11,
GRIK5, HDGFL3, HMOX2, IFI6, IFT38, IGFLR1, INKA2, KIF3C, KLK13, LDAF1, LDLR, LINC00115, LINC00260, LMNA, MAPK7, MAPKAPK2, MICAL2, MSL3, N4BP1, NMT1, NOX1, NUMB, OCEL1, OR12D2, OR7E156P,
PBXIP1, PCGF3, PCYT2, PEX6, PFKFB4, PHKA2, PIK3R3, PLXNA1, PMCH, PPFIA4, PTCRA, REC8, RNASEL, RNF2, RPAP1, RUSC2, SCAND2P, SH2B1, SH2D3C, SH3BP5, SH3PXD2A, SIDT2, SIGLEC7, SIPA1L3, SLAMF7,
SLC16A3, SNCA, SNTB2, SRRT, STK11, SYNJ1, SYNJ2, TAF1C, TBX19, THBS1, TMEM140, TSC22D4, TYMP, UBE3A, VCAN, VN1R1, WDR45, ZBTB22, ZFX, ZNF10, ZNF345, ZNF444, ZNF609, ZNF671

Decreased expression (99):
- POU2F1 (POU class 2 homeobox 1)
- FHIT (fragile histidine triad diadenosine triphosphatase)
- DNAJA3 (DnaJ heat shock protein family (Hsp40) member A3)
- CBL (Cbl proto-oncogene)
- TMBIM1 (transmembrane BAX inhibitor motif containing 1)
- CEP72 (centrosomal protein 72)
- TMEM14A (transmembrane protein 14A)
- ANKS1A (ankyrin repeat and sterile alpha motif domain containing 1A)
- PTCD2 (pentatricopeptide repeat domain 2)
- COMMD9 (COMM domain containing 9)
- SNX15 (sorting nexin 15)
- RPS6KB2 (ribosomal protein S6 kinase B2)
- RNF122 (ring finger protein 122)
- ARFGAP1 (ARF GTPase activating protein 1)
- NHP2 (NHP2 ribonucleoprotein)
- QPCT (glutaminyl-peptide cyclotransferase)
- PITPNM1 (phosphatidylinositol transfer protein membrane associated 1)
- GCH1 (GTP cyclohydrolase 1)
- CRNKL1 (crooked neck pre-mRNA splicing factor 1)
- PEX26 (peroxisomal biogenesis factor 26)
- ABCA11P (ATP binding cassette subfamily A member 11, pseudogene)
- CARS2 (cysteinyl-tRNA synthetase 2, mitochondrial)
- SUSD6 (sushi domain containing 6)
- DTX4 (deltex E3 ubiquitin ligase 4)
- ABHD17B (abhydrolase domain containing 17B, depalmitoylase)
- SLC25A40 (solute carrier family 25 member 40)
- LOC202181
- CLCN6 (Cl-/H+ antiporter 6)
- STEEP1 (STING1 ER exit protein 1)
- ARMC6 (armadillo repeat containing 6)
- HOOK2 (hook microtubule tethering protein 2)
- RNF19A (ring finger protein 19A, RBR E3 ubiquitin protein ligase)
- POLR1F (RNA polymerase I subunit F)
- AP3M2 (adaptor related protein complex 3 subunit mu 2)
- CBX7 (chromobox 7)
- TMEM62 (transmembrane protein 62)
- TMEM185B (transmembrane protein 185B)
- TRIM25 (tripartite motif containing 25)
- PEMT (phosphatidylethanolamine N-methyltransferase)
- KIF13B (kinesin family member 13B)
- H1-4 (H1.4 linker histone, cluster member)
- C1QTNF3 (C1q and TNF related 3)
- GABPA (GA binding protein transcription factor subunit alpha)
- ACP3 (acid phosphatase 3)
- SCML2 (Scm polycomb group protein like 2)
- RNPEPL1 (arginyl aminopeptidase like 1)
- MAPK3 (mitogen-activated protein kinase 3)
- ZNF804A (zinc finger protein 804A)
- METTL2B (methyltransferase 2B, tRNA N3-cytidine)
- ATP5MC1 (ATP synthase membrane subunit c locus 1)
- NPIPB3 (nuclear pore complex interacting protein family member B3)
- ACTR3B (actin related protein 3B)
- ZNF665 (zinc finger protein 665)
- RAB23 (RAB23, member RAS oncogene family)
- PCID2 (PCI domain containing 2)
- GSTM2 (glutathione S-transferase mu 2)
- C8orf44 (chromosome 8 putative open reading frame 44)
- CTSG (cathepsin G)
- NSD1 (nuclear receptor binding SET domain protein 1)
- CCT6B (chaperonin containing TCP1 subunit 6B)
- TUBA3C (tubulin alpha 3c)
- NFS1 (NFS1 cysteine desulfurase)
- NOL12 (nucleolar protein 12)
- HSPA4L (heat shock protein family A (Hsp70) member 4 like)
- FHIP2B (FHF complex subunit HOOK interacting protein 2B)
- MYBBP1A (MYB binding protein 1a)
- CD82 (CD82 molecule)
- UVRAG (UV radiation resistance associated)
- SUPT3H (SPT3 homolog, SAGA and STAGA complex component)
- WDR46 (WD repeat domain 46)
- C11orf21 (chromosome 11 open reading frame 21)
- CDK3 (cyclin dependent kinase 3)
- LMAN2L (lectin, mannose binding 2 like)
- FAAP100 (FA core complex associated protein 100)
- SREBF1 (sterol regulatory element binding transcription factor 1)
- ABCF3 (ATP binding cassette subfamily F member 3)
- PSKH1 (protein serine kinase H1)
- DPY19L2P2 (DPY19L2 pseudogene 2)
- PIGK (phosphatidylinositol glycan anchor biosynthesis class K)
- TRIM16 (tripartite motif containing 16)
- SLITRK5 (SLIT and NTRK like family member 5)
- CCDC25 (coiled-coil domain containing 25)
- ZNF253 (zinc finger protein 253)
- PJA1 (praja ring finger ubiquitin ligase 1)
- CYP20A1 (cytochrome P450 family 20 subfamily A member 1)
- MFSD11 (major facilitator superfamily domain containing 11)
- CHST12 (carbohydrate sulfotransferase 12)
- SMYD5 (SMYD family member 5)
- NDUFAF7 (NADH:ubiquinone oxidoreductase complex assembly factor 7)
- PDZD7 (PDZ domain containing 7)
- ECSIT (ECSIT signaling integrator)
- ZNF280D (zinc finger protein 280D)
- MAGEB2 (MAGE family member B2)
- ERCC2 (ERCC excision repair 2, TFIIH core complex helicase subunit)
- CHST10 (carbohydrate sulfotransferase 10)
- COL15A1 (collagen type XV alpha 1 chain)
- SP140L (SP140 like nuclear body protein)
- MINDY1 (MINDY lysine 48 deubiquitinase 1)
- PPCS (phosphopantothenoylcysteine synthetase)

Gene set: carcinine-1305
